7-Aminocephalosporanic-Acid
Homo sapiens, Enrichr library LINCS L1000 Chem Pert Consensus Sigs

Set type: genes differentially expressed after treatment with a drug or compound
Resource: https://maayanlab.cloud/sigcom-lincs/#/Download

Up-regulated or higher (249):
ACBD3, ACKR3, ACSBG1, ADA2, ADCY1, AK4, ALDH3B2, ALOX15B, ANOS1, ANXA3, ANXA4, ANXA6, AQP1, AQP4, ARG2, ARHGEF12, ASCL1, ATG3, ATP6AP1, BCAT1, BEX3, BHLHE41, C1QB, CA2, CAPNS1,
CASP1, CASP10, CBS, CBX3, CCL18, CCND2, CD163, CD300A, CD48, CD53, CDC42, CDC42SE1, CDK6, CENPU, CETN2, CHST15, COL9A2, CPE, CRELD2, CRYBG1, CSGALNACT1, CTBP1, CTNND1, CTSE, CTSS,
CXCL10, CXCL14, CYB561, CYBB, CYTIP, DAPK1, DBN1, DCLK1, DENND5A, DHRS2, DNAJA3, DNAJC15, DNMT3B, DNTT, DPP4, DSG1, E2F2, EGLN3, EGR1, EIF5A, ELANE, ELK3, ENOPH1, ENTPD1, ETNPPL,
EVI2A, FABP6, FAR2, FBXW7, FCGR2A, FEZ1, FHIT, FOXG1, FRMD4B, FSCN1, FXYD5, FZD5, G6PD, GAL, GALNT6, GBP1, GDF3, GIMAP6, GMPR, GNAS, GPC4, GPRC5B, HDGFL3, HERC5, HMGN3,
HNRNPD, HNRNPH1, HNRNPK, HSPA1A, HSPA6, HSPA8, HSPB8, IFITM3, IGF1R, IGSF1, IL13RA2, IL15RA, IQCK, JUP, KCNJ16, KCNS3, KIF1A, KLK7, KLK8, KRT1, KRT14, KRT17, KRT2, L1CAM, LAPTM4B,
LAPTM5, LARP1, LCMT2, LCP1, LIMCH1, LMNB1, LMO3, LYPLA1, MAFB, MAGEA1, MAGEA3, MAGEA6, MAOA, MAPK1IP1L, MARCKSL1, MDK, MECOM, MLF1, MMP7, MNS1, MS4A6A, MSMB, MYO5C, NCAPG2, NCF2,
NDNF, NECAP1, NEFH, NELL2, NFKB2, NINJ1, NLRP2, NMU, NOL4, NPY1R, NREP, NRIP1, NUP50, OLFML2B, OLR1, PARP2, PARVB, PCBP2, PEA15, PELI1, PFKP, PJA1, PLBD1, PLK1, PLP2,
POLR2E, POLR2I, PPT1, PRC1, PRDX2, PRDX4, PRPF4, PRPS2, PTP4A3, PVALB, R3HDM4, RAC2, RAD23B, RAP1GAP2, RAPGEF2, RBM3, RGS5, RNASE1, RNASET2, RPS4Y1, RRP8, RTN1, RTP4, S100A8, SC5D,
SCN3A, SELL, SEMA6A, SERBP1, SET, SEZ6L2, SLC2A1, SLC2A5, SLC35F2, SLPI, SMC1A, SNX10, SORL1, SPAG6, SPCS1, SPRR1B, SRGN, ST18, SUB1, SYNGR2, TACSTD2, TAGLN2, TAPBPL, TBC1D9, TCIRG1,
TENM1, THEMIS2, TJP2, TMEM259, TMPO, TNFSF10, TNIP1, TOMM20, TOPBP1, TPD52, TRIM29, TRMT5, TSPAN8, TUFT1, UBE2E1, UBE3C, UBQLN2, UCP2, VAMP7, VBP1, VSIG4, VWA5A, WWC1, ZNF232

Down-regulated or lower (247):
ABCA5, ABCA8, ABCB1, ABCB6, ABCC2, ACAT1, ACAT2, ACOX2, ACSL5, ACTA1, ADH1B, ADK, AGR2, AGTR1, AHSG, AKAP7, ALB, ALDH1A1, ALDH1A3, ALDH5A1, ALDOB, AMBP, ANK3, AOX1, APOA2,
APOB, APOH, APOM, AREG, ARPP21, ATP5MC1, ATP6V1D, AZGP1, B4GALT5, BCHE, BEX1, BID, C1R, C1S, C3, C4BPA, C5, C7, CAPN6, CBLB, CD2, CD3D, CD69, CD8A, CD8B,
CDKN1A, CDO1, CEACAM1, CEACAM5, CEACAM6, CEACAM7, CHI3L1, CILP, CLCA4, CLDN4, CLEC11A, CLIC5, CLU, COL9A3, CRABP2, CST7, CTSA, CXCL1, CYFIP2, CYP1B1, CYP3A5, CYP4B1, DCN, DDR2, DFFB,
DIO1, DKK1, DLK1, DNAJC9, EFHD1, EHF, ELF3, EML3, EMP1, EPB41L2, EPHX1, ESR1, FABP1, FAP, FBLN1, FBLN5, FGA, FGB, FGF9, FGG, FGL1, FKBP11, FKBP1B, FMOD, GLUL,
GOLGA8A, GPD1L, GRWD1, GSTA1, GULP1, GZMA, HOXC6, HP, HPGD, HSD17B2, IGFBP2, IGFBP5, IGFBP6, ISLR, ITGA4, ITGAE, ITIH2, ITIH3, ITM2A, JMJD6, KCNE4, KLC1, KLRK1, KRT23, LCK,
LUM, MEIS1, METRN, MFAP4, MGP, MLPH, MMP3, MOB4, MPZL1, MRPL35, MRPS16, MSX1, MTA1, MXRA7, NCK1, NDRG2, NFATC3, NPEPL1, NT5E, OPN3, ORM1, P2RX5, PAH, PALLD, PAX5,
PBLD, PBX1, PCCA, PCK1, PCK2, PDGFD, PDGFRA, PDLIM2, PEG10, PEG3, PENK, PHLDA1, PHYH, PID1, PLAAT4, PLAT, PLAUR, PLCE1, PLOD2, PLSCR4, POLG2, POLR2G, POR, PPP2R5E, PRKCQ,
PROM1, PROS1, PRSS12, PTGS2, RARRES1, RARRES2, RBP4, RCAN1, RELN, RGS4, ROBO1, ROCK2, RSRP1, S100P, SEC24C, SERPINA1, SERPINA3, SERPINA5, SERPINB2, SERPIND1, SERPINE2, SERPINF1, SERPING1, SERTAD2, SFRP1,
SFRP4, SGCB, SGCE, SGK1, SH3YL1, SLC16A4, SLC16A6, SLC24A3, SLC26A2, SLC26A3, SLC35D1, SLC5A6, SMURF2, SNAI2, SORBS2, SPOCK2, SPON2, SRPX, STAR, STC1, SYNE1, TAC1, TATDN2, TCAF1, TESC,
TF, TFF1, TFF3, TFPI2, THBS1, THBS4, TIPARP, TM4SF1, TNNC2, TP53, TP53I3, TPM2, TRPM4, TTC9, TTN, VAMP1, VTCN1, VTN, WIF1, WT1, ZIC1, ZSWIM8
